Organism: Homo sapiens
Source: Enrichr library LINCS L1000 Chem Pert
Set type: genes differentially expressed after treatment with a drug or compound
Resource: https://clue.io/

Up-regulated or higher (32):
ACTL7A, ADCK2, AP3S2, APOA1, APOE, ASPH, ATXN7L1, BAX, BECN1, C2, C6orf62, CDK1, CHIC2, CRB1, CTRB2, CYLD, DCUN1D4, ERG28, ETF1, FGA, GATA3, H2AC11, HNRNPL, IFNA2, IGF2R,
ITGA2, JADE2, KLHL21, OGFRL1, PSG3, RAP1GAP, RMC1

Down-regulated or lower (63):
ABI2, ACSF2, AFF1, ALDH18A1, ANKRD12, APOC4, ARL6IP1, ATP2B2, BRCA2, CADM4, CCP110, CD28, CD81, CDC20, CNOT3, CNOT8, COPS7B, COPS8, COPZ1, CREB3L1, CTSE, DHRS7, DKFZP434A062, DYRK1B, G3BP1,
GET1, GGCX, HAT1, HNRNPA3, IFI44L, INF2, ITCH, ITM2B, KCNH6, KCNK7, KPNA6, L1CAM, LDB3, NISCH, NR4A3, PAK4, PCBD1, PLXDC1, PPFIBP2, PPP1R14B, RAB27A, RBM12B, RENBP, RFX1, RNF19B,
SASH3, SIGLEC8, SPICE1, SQLE, TCEA2, TFAP2A, TNFRSF25, TRAPPC3, ZNF329, ZNF787, ZNF79, ZNHIT3, ZNHIT6

Set: CPD002 PC3 6H-sulfaquinoxaline sodium salt-10.0
